LIG4
Homo sapiens, CM4AI KOLF21J CRISPRi Gene Perturbation Atlas, Harmonizome

Up-regulated genes (275):
ABRA, ACE2, ACKR2, ADGRG7, AFAP1L1, AHDC1, AKR1C2, ANGPTL5, ANKRD30B, AOAH, APC2, APMAP, APOBEC3G, APOH, ARMC12, ARSF, ASIC3, ATOH7, ATP13A5, B3GNT3, B4GALNT2, BCKDK, BCL7A, BLNK, BNC1,
BPIFC, BRDT, C11orf86, C13orf46, C15orf62, C19orf38, C1orf105, C1orf87, C1QL1, C1QL2, C3AR1, C8orf74, CACNG2, CALN1, CALR3, CAMLG, CAPSL, CARD14, CCDC17, CCDC38, CCNO, CD200R1, CD28, CD8B, CELF6,
CEP15, CFAP107, CFAP157, CFAP299, CFAP47, CHIT1, CHRNB3, CIDEA, CIMIP4, CIRSR, CMTM5, CNDP1, COL6A6, COLQ, CPVL, CRYZL2P-SEC16B, CTRC, CTSF, CTSS, CYP3A43, CYP4Z1, DCST1, DDX59, DEFB131B, DEFB134,
DGKK, DLX3, DLX4, DRC5, EEF1B2, EFCAB9, EGFLAM, EGR2, ERAP2, ERP44, ESPNL, F13B, FAIM2, FAM135B, FAM151A, FAM9C, FBXO22, FBXO47, FCN3, FCRL1, FETUB, FGF23, FKBP10, FRG1, FRMPD1,
GAD1, GALNT4, GDNF, GFI1B, GGA1, GJB3, GNG13, GOLGA6C, GOLGA8K, GOLGA8Q, GP1BA, GPR75, GRM8, GSTO2, GUCY1A1, H4C13, HCRTR1, HHIPL2, HLA-DQB1, HLTF, HNF1A, HOMER3, HORMAD1, HRG, INSM1,
ITGA11, ITM2B, KCNC2, KCNJ4, KCNJ9, KCNK2, KLK13, KLLN, LANCL3, LARP6, LCNL1, LCT, LDHAL6A, LDHC, LEAP2, LEP, LGALS9, LIX1, LRRC20, LRRC24, LRRC38, LRRTM1, LTB, LTF, MAP3K19,
MCHR1, MED4, MGAT4D, MINAR2, MOBP, MOV10L1, MT1H, MT2A, MTTP, MUC6, MYBPHL, MYLK2, MYO1A, NANOGNB, NAT16, NECTIN4, NEU4, NKPD1, NPB, NPFFR1, NPHS2, NR1I2, NUTM2A, OLIG3, OR10AG1,
OR2J3, OR51M1, OR52K1, OR5AC2, OR6A2, OR7D2, ORAI1, OSBPL7, PCDHGA2, PCDHGA4, PCDHGA5, PCDHGB4, PCDHGC4, PDE7A, PGGT1B, PGPEP1L, PLET1, PPM1G, PRAM1, PRDM14, PRDM5, PRR4, PSD2, PTCD3, PTCRA,
PTH2, PXDC1, RAPH1, RAPSN, RASGRP1, RDH16, REN, RETREG3, RGSL1, RHOXF2, RNF113B, RPL35A, RPS24, RWDD3, RXRA, SCTR, SDR16C5, SDSL, SEC23B, SELE, SERTM1, SFTPB, SH3PXD2B, SLC12A3, SLC17A8,
SLC22A13, SLC25A44, SLC26A6, SLC7A4, SLX1B, SMIM23, SNAI2, SNTG1, SPATA17, SPATA46, SPINK6, SPPL3, STXBP6, STYXL2, SWAP70, TBC1D10C, TCAF2, TEKT5, TGM1, TMCO2, TMEM119, TMEM121, TMEM176B, TMEM215, TMEM236,
TMEM256, TMEM88, TNFRSF19, TOMM5, TP63, TRAF3IP3, TUBA1B, TUFT1, TWIST1, TXLNG, TXNDC8, UBE2U, UFSP1, VAX2, VN1R1, VPREB3, VRK3, VSIG10L2, VSTM2A, VTCN1, VWA3A, ZNF346, ZNF396, ZNF620, ZNF84
